# Htt KO mouse GSE26001 sample 1624

Organism: Mus musculus
Source: Enrichr library Gene Perturbations from GEO
Set type: genes differentially expressed after knockdown, knockout, mutation or overexpression of the named gene
Resource: http://www.ncbi.nlm.nih.gov/geo/

Up-regulated or higher (270):
Mettl17, Pxk, Nynrin, Lzts3, Cog3, Gmps, Id4, Aldh5a1, Nudt18, Slc35c1, Sema5b, Extl3, Zfp704, Mmrn2, Perp, Glud1, Dock5, Kdelr3, Flnb, St14, Scarb2, Uckl1, Hk2, Sat1, Zfp953,
Lpin1, Zbtb38, Cln5, Krt17, Abca1, Lefty2, Apoe, Tgm1, G2e3, Sugt1, Irf9, Rab2b, Kcnk6, Elf1, Fhip2b, Mras, Tcf15, Ptpmt1, Atp11a, Tbc1d8, Pdk4, Fzd7, Efs, Ngly1, Dcxr,
Dcp1a, Itgav, Clybl, Hmga2, Tbc1d17, Zcchc2, Ube2e1, Basp1, Col13a1, Ccng2, Klhl26, Fgf15, Ripk3, Renbp, Fbxo2, Irak3, Zfp362, Eva1a, Mfsd12, Esam, Top2b, Mapk8, Rpp14, Hunk, Bcl2l11,
Junb, Gprc5b, Gclc, Miip, Sec14l1, Bora, Eppk1, Elovl1, D7Ertd143e, Ap5m1, Cdca2, Nid2, Kbtbd7, Orai3, Nudt21, 2610027H17Rik, Tcf7l1, Lrrn4, Tiparp, Rnaseh2b, Trh, Abcc4, Ddah2, Dgkh, Sulf2,
Id2, Ckap4, Usf3, Arrdc2, Pdcd6ip, 2310030G06Rik, Gjb4, Grhl3, Piezo1, Tasor, Uap1l1, Nkx6-3, Plekhh1, Apaf1, Erdr1x, Chchd5, Cst3, Trp53inp1, Srxn1, Hebp1, Vcl, Pltp, Tgm2, Capn2, Tgoln2,
Ccdc18, Kctd6, Gpc1, Zfp30, Ap1g2, Tspan14, Ackr3, Rab26os, Irf6, Tm7sf2, Tmem51, Btg1, Rab23, Sox21, B3gnt5, Pnp, Pros1, Hacl1, Gm17066, Golph3, Rnase4, Tpp1, Hes6, Eomes, Gpalpp1,
Ly75, Neat1, Plce1, Jdp2, Mab21l3, Bnip3, Mphosph8, Eaf1, Spred1, Cdkn3, Fam110a, Fabp3, Prdm14, Zfp654, Rtkn2, Pygb, Rnd3, AU015836, Pip4p1, AA386476, Mpzl2, Slc2a1, Tamalin, Bin3, Egln1,
Pnp2, Hck, Wfdc2, Ddit4, Wdr35, Ahnak2, Hes1, Galnt7, GM19558, Mtmr12, Insig1, Serpinb6c, Pou4f2, Procr, Fam169a, Def6, AA408650, Tmem14a, Tfrc, Armh4, Grb10, Rtkn, Lpar6, Mtus1, Galnt12,
Vamp8, Elk3, Mbnl2, Zfp395, Itgb5, Clmb, Sack1d, Slc33a1, Mir17hg, Cmtm7, Nsmaf, Trpm7, Cd24a, Ptpn3, Igip, Idh1, Cox6b2, Hipk2, Sos2, Klhl42, Ndrg2, Zfp869, Spryd7, Pdgfa, Bmp4,
Celsr1, AW493563, Fbxl3, Mmp14, Cat, Commd3, Fstl1, Rsbn1, Cyba, Vegfb, Plcd3, Coro1b, 4930445K14Rik, Lefty1, Zfp423, Sfrp1, Spry2, Egln3, Fos, Bhlhe40, Cpe, Parvb, Kctd9, Drosha, Arap2,
Abhd4, Kbtbd11, Ndst2, Mme, Lxn, Ddb2, Casp8, Src, Scand1, Tgoln1, Trp53i11, Dcaf12l1, Patl2, Mgat2, Hsd3b7, Stk24, Rnf169, Igsf21, Scd1, Comtd1

Down-regulated or lower (330):
1700097N02Rik, Gm15085, Gnat2, Platr10, Khdc3, Itga3, Lat, Fscn1, Itpka, Vwa5a, 2210411A11Rik, Spop, Mtfmt, Clgn, Ccnd2, Fggy, Slc47a1, Bcat2, Adgrb2, Glrx, Pramel12, Zfp946, Stk26, Brme1, Sh3bgrl,
Xlr4c, Slc25a31, Bag3, Slc37a1, Tuba3a, Krt19, Gemin5, Fst, Smim8, Syce1, 4930526L06Rik, Slc7a1, Magohb, Sult6b1, Smoc1, Myc, Cyp2s1, Calml4, Tex14, Pdcl2, AF067061, Gsta3, Ccdc40, Nnat, Eif1ad8,
Vim, Pim2, Tcf7, Dnmt3l, SIGLEC5, Inpp5d, Zbtb32, Rasgrp2, Gtsf1, Fam229b, Krt18, Rfng, Crmp1, Ddx3y, Prom1, Asns, Tekt1, Cyct, Zscan4a, Eprn, Fbxo17, Eno3, Fmr1nb, Hsd17b14, Eif1ad6,
Plac8, Exd1, Reep6, Uchl1, D1Pas1, Efhc2, Myo1f, Pou3f1, Dazl, Calcoco2, Styxl2, Alox5ap, Lhpp, Tcea3, Mylpf, Tex19.1, Rnf128, Rex2, Morc1, Pnma5, Axin2, F3, Gosr2, Bacc1, Tefm,
Mest, Gap43, Actn3, Lrp2, Rnf135, Ggt1, Tubb3, Arrb1, Pus1, Dnase2a, Pipox, Klf7, Sfmbt2, St8sia1, Acad11, Peg10, Pcsk1n, Slc18b1, Irag2, Msrb2, Aire, Ccdc136, 1700001L05Rik, Fcgr2b, Lrriq4,
Accsl, Acadvl, Lgmn, Stk10, Aard, Sohlh2, Mthfd2, Thbs3, Alyreffm10, Iqcg, Plekhg1, Stk31, CLCA4, Fkbp6, Pwwp3b, Hal, Igfbp4, Zfp600, Rimklb, Gng3, Zfp229, Rad51c, Cyb5r1, Tmem45a, Zic5,
Lgals9, Slc39a11, Thbs1, Calb2, Morn2, Septin1, Nudt19, Trim63, Hspb6, Tspan7, Mir22hg, Sparc, Trf, Gbp2, Pramel13, Unc5b, Rnf17, Pramel3d, Tdrkh, Tnrc6c, Anxa1, Fhod3, Krt8, Igfbp3, Srl,
Plekha8, Cdh2, Aass, H2bc4, Tsacc, Kyat3, Tbc1d32, Pdpn, Psma8, Nlrp4f, Stmn2, Oas1a, Serpinb9b, Actr3b, Gm21283, 9330199F22Rik, Cpne9, Mageb16, Arvcf, Stk40, Etv4, Nxt2, Smarca1, Zfta, Zmiz2,
Sh3gl3, Tmem231, Nmnat2, Cpn1, Liph, Xlr5a, 4930447C04Rik, Ampd3, Plcg2, Zfp991, Selenow, Steap3, Gpat2, A130064L14RIK, Arl4c, Myb, Stag3, Plin2, Gca, Mov10l1, Uprt, Rec114, Ildr1, Gtsf1l, Slc30a2,
Ttpa, M1ap, Srgn, Spink1, Rigi, Dnmt3a, Tuba3b, Anxa3, Pde1b, LOC102633824, Myadm, Parp12, Mcts2, Dppa3, Fndc3c1, Crxos, Xlr3b, Tdrd12, Tex11, Pecam1, Nefl, T, Selenop, Anpep, Slc4a5,
Zfp988, Eddm13, Rhox13, Serpinh1, Ifi35, Uba1y, Ssr2, Klk1, Usp26, Brip1, Rhox5, Shank3, Wnk3, Chac1, Glod5, Nupr1, Glipr2, Thy1, Mrpl55, Spn, Plk3, Ldhc, Cenpw, Meioc, Vamp7,
Trim46, Dnmt3b, Cenpm, Elovl4, Arrdc4, Coa3, Amotl2, Tmem40, Snap47, Mei4, Prdm5, Aurkc, Pelo, Adgrd1, Rpl39l, Aff1, Bmerb1, Scml2, Mcf2, Tnfrsf19, Myh3, Tcfl5, Ccdc112, Cdkn1c, Timm8a2,
Pdxk, Eva1b, Hormad1, Rasip1, 2210409E12Rik, Pgbd5, Mael, Ubxn2a, Epha4, Atp1a3, Cubn, Setx, Ak7, Fthl17-ps1, Slc1a4, Ca4, Usp17la, H19, Phlda1, Tgfbi, 1700019A02Rik, Slc39a8, Pla2g10, Abcb1a, Smc1b,
Mmp11, Klhl13, Lrrc2, Pla2g1b, Gpsm3

Study: GSE26001
